Organism: Homo sapiens
Source: Harmonizome dataset CMAP Signatures of Differentially Expressed Genes for Small Molecules
Set type: small molecule perturbation
Association: gene-small molecule associations by differential expression of gene following small molecule perturbation
Measurement: gene expression by microarray

Increased expression (98):
CRTC1, BCAN, SCD5, DNAJA4, SPRR1B, KCNJ15, SCN11A, HHAT, CYP3A5, H2AC18, SSX1, COX6A2, SUPT6H, MIIP, B3GNT3, ARHGAP24, SCAPER, EVA1B, NFKBIB, ZNF589, PPP2R5B, CDADC1, CPNE7, SNCA, TUBA3C,
OGA, NPTX2, PCDH17, PHOX2A, IGL, MBNL2, ATF7IP, SLC1A7, PIGN, ZNF862, PTHLH, ANKRD12, PDGFD, NADK, EXD3, KDM6A, CAPN10, COPG2IT1, ZNF324, WSCD1, PRKDC, PCDHGA10, CBLIF, SLC11A1, BTRC,
MICOS10P1, SNAPC4, CDC42BPA, INPP5B, OLFML2B, ARID3B, ZBTB44, ALDOB, FUT6, LPCAT4, MRTFA, VIPR2, SRCAP, KBTBD11, TMEM209, NFKBIL1, BORCS6, TMOD1, PIK3R5, MBD1, CAMK4, ALDH5A1, LIME1, GPC3, MYBPC3,
CYP1A2, PDE4C, RARA, BIN1, CDKN2D, RPL35A, CD7, BAZ2A, HIVEP3, DIXDC1, COL6A1, SSTR4, AAGAB, EHMT1, RAB27B, ATOSB, CHRNG, TTC38, PODNL1, XYLB, NOL10, PRODH, VEZT

Decreased expression (99):
- ACSF2 (acyl-CoA synthetase family member 2)
- ADTRP (androgen dependent TFPI regulating protein)
- ARHGEF26 (Rho guanine nucleotide exchange factor 26)
- ASAP1 (ArfGAP with SH3 domain, ankyrin repeat and PH domain 1)
- ATAD2B (ATPase family AAA domain containing 2B)
- BRAF (B-Raf proto-oncogene, serine/threonine kinase)
- C17orf75 (chromosome 17 open reading frame 75)
- C2CD2 (C2 calcium dependent domain containing 2)
- CAMTA1 (calmodulin binding transcription activator 1)
- CBR4 (carbonyl reductase 4)
- CDK3 (cyclin dependent kinase 3)
- CDKL3 (cyclin dependent kinase like 3)
- CENPT (centromere protein T)
- CGREF1 (cell growth regulator with EF-hand domain 1)
- CHKB (choline kinase beta)
- CHML (CHM like Rab escort protein)
- CIDEC (cell death inducing DFFA like effector c)
- CLCN6 (Cl-/H+ antiporter 6)
- CRY2 (cryptochrome circadian regulator 2)
- CYP26A1 (cytochrome P450 family 26 subfamily A member 1)
- DGCR11 (DiGeorge syndrome critical region gene 11)
- DHX57 (DExH-box helicase 57)
- DNA2 (DNA replication helicase/nuclease 2)
- DNAJB2 (DnaJ heat shock protein family (Hsp40) member B2)
- DSCAM (DS cell adhesion molecule)
- ERN1 (endoplasmic reticulum to nucleus signaling 1)
- FAM86C1P (family with sequence similarity 86 member C1, pseudogene)
- FBXL6 (F-box and leucine rich repeat protein 6)
- FGD1 (FYVE, RhoGEF and PH domain containing 1)
- FLJ22184
- FOXRED2 (FAD dependent oxidoreductase domain containing 2)
- FUT4 (fucosyltransferase 4)
- FZD3 (frizzled class receptor 3)
- GNG7 (G protein subunit gamma 7)
- GPALPP1 (GPALPP motifs containing 1)
- GRTP1 (growth hormone regulated TBC protein 1)
- GTF2H2B (general transcription factor IIH subunit 2B (pseudogene))
- H2AC13 (H2A clustered histone 13)
- HSD17B11 (hydroxysteroid 17-beta dehydrogenase 11)
- IGFBP6 (insulin like growth factor binding protein 6)
- IPO8 (importin 8)
- IRF1 (interferon regulatory factor 1)
- KCTD20 (potassium channel tetramerization domain containing 20)
- KIFAP3 (kinesin associated protein 3)
- KLF11 (KLF transcription factor 11)
- LMBR1L (limb development membrane protein 1 like)
- LOC730101 (uncharacterized LOC730101)
- MAP6D1 (MAP6 domain containing 1)
- MAST3 (microtubule associated serine/threonine kinase 3)
- MC1R (melanocortin 1 receptor)
- METTL16 (methyltransferase 16, RNA N6-adenosine)
- MORC3 (MORC family CW-type zinc finger 3)
- MTHFSD (methenyltetrahydrofolate synthetase domain containing)
- MTR (5-methyltetrahydrofolate-homocysteine methyltransferase)
- MXD3 (MAX dimerization protein 3)
- MYO9A (myosin IXA)
- NAV2 (neuron navigator 2)
- NFE2L3 (NFE2 like bZIP transcription factor 3)
- NPIPB15 (nuclear pore complex interacting protein family member B15)
- PCOLCE2 (procollagen C-endopeptidase enhancer 2)
- PER3 (period circadian regulator 3)
- PLD2 (phospholipase D2)
- PLD3 (phospholipase D family member 3)
- POLE (DNA polymerase epsilon, catalytic subunit)
- POLH (DNA polymerase eta)
- PPIP5K1 (diphosphoinositol pentakisphosphate kinase 1)
- PTCD2 (pentatricopeptide repeat domain 2)
- QSER1 (glutamine and serine rich 1)
- QTRT1 (queuine tRNA-ribosyltransferase catalytic subunit 1)
- RAD51D (RAD51 paralog D)
- RFTN1 (raftlin, lipid raft linker 1)
- RNF126P1 (ring finger protein 126 pseudogene 1)
- RNF19A (ring finger protein 19A, RBR E3 ubiquitin protein ligase)
- RP2 (RP2 activator of ARL3 GTPase)
- SIX1 (SIX homeobox 1)
- SLC9A1 (solute carrier family 9 member A1)
- SMARCD3 (SWI/SNF related BAF chromatin remodeling complex subunit D3)
- SNX16 (sorting nexin 16)
- SOWAHC (sosondowah ankyrin repeat domain family member C)
- SP1 (Sp1 transcription factor)
- SPIDR (scaffold protein involved in DNA repair)
- SPRYD7 (SPRY domain containing 7)
- SPSB1 (splA/ryanodine receptor domain and SOCS box containing 1)
- STARD13 (StAR related lipid transfer domain containing 13)
- STK16 (serine/threonine kinase 16)
- VPS9D1 (VPS9 domain containing 1)
- WDR62 (WD repeat domain 62)
- WFDC2 (WAP four-disulfide core domain 2)
- WLS (Wnt ligand secretion mediator)
- WRAP73 (WD repeat containing, antisense to TP73)
- XPC (XPC complex subunit, DNA damage recognition and repair factor)
- ZBTB39 (zinc finger and BTB domain containing 39)
- ZNF34 (zinc finger protein 34)
- ZNF350 (zinc finger protein 350)
- ZNF423 (zinc finger protein 423)
- ZNF428 (zinc finger protein 428)
- ZNF573 (zinc finger protein 573)
- ZNF767P (zinc finger family member 767, pseudogene)
- ZNF816 (zinc finger protein 816)

Set: diflunisal-1490
